Gene set: MGS807 Murine age1wk cardiomyocyte Tfr1 KO v WT GSE68745
Species: Mus musculus
Database: Enrichr library SysMyo Muscle Gene Sets
Study: GSE68745
Set type: genes differentially expressed in disease samples or models against controls
Resource: http://sys-myo.rhcloud.com/

Up-regulated or higher (14):
Aldoa, Slc2a1, Pafah1b3, Ankrd33b, Mgarp, Pdk1, Sh3bp1, Egln3, Rcan1, Ak4, Slc25a20, Kdm3a, Grhpr, Alas1
